Gene set: Ubiquitinated Insoluble Proteins In The Brains Of WT Mice PMID31138642
Species: Homo sapiens
Database: Enrichr library HDSigDB Human 2021
Study: PMID:31138642
Set type: gene signatures collected for Huntington's disease research
Resource: https://www.hdinhd.org/

Genes (9):
- ATP1A3 (ATPase Na+/K+ transporting subunit alpha 3)
- GNAO1 (G protein subunit alpha o1)
- MYH9 (myosin heavy chain 9)
- SEC23IP (SEC23 interacting protein)
- SLC6A1 (solute carrier family 6 member 1)
- SRCIN1 (SRC kinase signaling inhibitor 1)
- SYNPO (synaptopodin)
- VTI1B (vesicle transport through interaction with t-SNAREs 1B)
- YWHAZ (tyrosine 3-monooxygenase/tryptophan 5-monooxygenase activation protein zeta)
